CPC014 HT29 6H-BRD-K68174511-10.0
Homo sapiens, Enrichr library LINCS L1000 Chem Pert

Set type: genes differentially expressed after treatment with a drug or compound
Resource: https://clue.io/

Up-regulated or higher (76):
- ACTR1A (actin related protein 1A)
- ADA (adenosine deaminase)
- ADCYAP1 (adenylate cyclase activating polypeptide 1)
- ADH5 (alcohol dehydrogenase 5 (class III), chi polypeptide)
- AGFG2 (ArfGAP with FG repeats 2)
- AIRIM (AFG2 interacting ribosome maturation factor)
- AKIRIN2-AS1
- AKR1A1 (aldo-keto reductase family 1 member A1)
- ALDOB (aldolase, fructose-bisphosphate B)
- ANGPT2 (angiopoietin 2)
- ARHGEF15 (Rho guanine nucleotide exchange factor 15)
- ARID1A (AT-rich interaction domain 1A)
- ASF1B (anti-silencing function 1B histone chaperone)
- BNC2 (basonuclin zinc finger protein 2)
- BRD3OS (BRD3 opposite strand)
- BTG4 (BTG anti-proliferation factor 4)
- C2CD5 (C2 calcium dependent domain containing 5)
- CACNG4 (calcium voltage-gated channel auxiliary subunit gamma 4)
- CACNG5 (calcium voltage-gated channel auxiliary subunit gamma 5)
- CAPN1 (calpain 1)
- CAPN10 (calpain 10)
- CAPRIN1 (cell cycle associated protein 1)
- CBLL1 (Cbl proto-oncogene like 1)
- CCDC92 (coiled-coil domain containing 92)
- CCL25 (C-C motif chemokine ligand 25)
- CCND2 (cyclin D2)
- CDHR1 (cadherin related family member 1)
- CETN1 (centrin 1)
- CFH (complement factor H)
- CHRNG (cholinergic receptor nicotinic gamma subunit)
- CLEC4A (C-type lectin domain family 4 member A)
- CRY2 (cryptochrome circadian regulator 2)
- CYP2C9 (cytochrome P450 family 2 subfamily C member 9)
- DKK3 (dickkopf Wnt signaling pathway inhibitor 3)
- DNAH3 (dynein axonemal heavy chain 3)
- DNAJC15 (DnaJ heat shock protein family (Hsp40) member C15)
- DPM2 (dolichyl-phosphate mannosyltransferase subunit 2, regulatory)
- DUSP22 (dual specificity phosphatase 22)
- EBP (EBP cholestenol delta-isomerase)
- EHD2 (EH domain containing 2)
- EI24 (EI24 autophagy associated transmembrane protein)
- EIF3A (eukaryotic translation initiation factor 3 subunit A)
- ENTREP3 (endosomal transmembrane epsin interactor 3)
- ERLIN1 (ER lipid raft associated 1)
- FDFT1 (farnesyl-diphosphate farnesyltransferase 1)
- GARRE1 (granule associated Rac and RHOG effector 1)
- GNLY (granulysin)
- GYS1 (glycogen synthase 1)
- HFE (homeostatic iron regulator)
- HIGD1B (HIG1 hypoxia inducible domain family member 1B)
- HIGD2A (HIG1 hypoxia inducible domain family member 2A)
- HSD17B11 (hydroxysteroid 17-beta dehydrogenase 11)
- ITGAV (integrin subunit alpha V)
- ITGB5 (integrin subunit beta 5)
- JPT2 (Jupiter microtubule associated homolog 2)
- KCNQ2 (potassium voltage-gated channel subfamily Q member 2)
- LINC00597 (long independently transcribed non-coding RNA 597)
- MAMLD1 (mastermind like domain containing 1)
- MELK (maternal embryonic leucine zipper kinase)
- MRPL12 (mitochondrial ribosomal protein L12)
- NPHP4 (nephrocystin 4)
- NTRK2 (neurotrophic receptor tyrosine kinase 2)
- PKP3 (plakophilin 3)
- POU5F1P4 (POU class 5 homeobox 1 pseudogene 4)
- PROS1 (protein S)
- PSMA7 (proteasome 20S subunit alpha 7)
- RAC2 (Rac family small GTPase 2)
- REG1CP (regenerating family member 1 gamma, pseudogene)
- SCARB1 (scavenger receptor class B member 1)
- SMC1A (structural maintenance of chromosomes 1A)
- SMYD3 (SET and MYND domain containing 3)
- SPAG7 (sperm associated antigen 7)
- SYK (spleen associated tyrosine kinase)
- TCP11L1 (t-complex 11 like 1)
- TLCD3A (TLC domain containing 3A)
- VAV3 (vav guanine nucleotide exchange factor 3)

Down-regulated or lower (79):
- ABCF1 (ATP binding cassette subfamily F member 1)
- ACSBG1 (acyl-CoA synthetase bubblegum family member 1)
- ADAM3A (ADAM metallopeptidase domain 3A (pseudogene))
- ADCK2 (aarF domain containing kinase 2)
- ADRA1A (adrenoceptor alpha 1A)
- AHCYL2 (adenosylhomocysteinase like 2)
- ARHGAP28 (Rho GTPase activating protein 28)
- ARHGAP29 (Rho GTPase activating protein 29)
- ARL1 (ARF like GTPase 1)
- ARNT (aryl hydrocarbon receptor nuclear translocator)
- ASIC1 (acid sensing ion channel subunit 1)
- ATP5MJ (ATP synthase membrane subunit j)
- CACNA1I (calcium voltage-gated channel subunit alpha1 I)
- CACNG2 (calcium voltage-gated channel auxiliary subunit gamma 2)
- CALU (calumenin)
- CCL22 (C-C motif chemokine ligand 22)
- CD4 (CD4 molecule)
- CENPS (centromere protein S)
- CFLAR (CASP8 and FADD like apoptosis regulator)
- CHD8 (chromodomain helicase DNA binding protein 8)
- CILP (cartilage intermediate layer protein)
- CLOCK (clock circadian regulator)
- COASY (Coenzyme A synthase)
- COBLL1 (cordon-bleu WH2 repeat protein like 1)
- COL18A1 (collagen type XVIII alpha 1 chain)
- COPB2 (coat protein complex I subunit beta 2)
- CORO1A (coronin 1A)
- COX7C (cytochrome c oxidase subunit 7C)
- CPA2 (carboxypeptidase A2)
- CREBBP (CREB binding lysine acetyltransferase)
- CTSE (cathepsin E)
- CYP1A1 (cytochrome P450 family 1 subfamily A member 1)
- CYP27B1 (cytochrome P450 family 27 subfamily B member 1)
- DST (dystonin)
- EED (embryonic ectoderm development)
- ELP5 (elongator acetyltransferase complex subunit 5)
- EPS8 (EGFR pathway substrate 8, signaling adaptor)
- EPS8L2 (EPS8 signaling adaptor L2)
- FAM120A (family with sequence similarity 120 member A)
- FGF2 (fibroblast growth factor 2)
- FGFR2 (fibroblast growth factor receptor 2)
- FKBP4 (FKBP prolyl isomerase 4)
- FUT9 (fucosyltransferase 9)
- GMDS (GDP-mannose 4,6-dehydratase)
- GOSR1 (golgi SNAP receptor complex member 1)
- GPRC5B (G protein-coupled receptor class C group 5 member B)
- GRN (granulin precursor)
- HGS (hepatocyte growth factor-regulated tyrosine kinase substrate)
- HLA-DRA (major histocompatibility complex, class II, DR alpha)
- HOXB8 (homeobox B8)
- HUNK (hormonally up-regulated Neu-associated kinase)
- IFRD2 (interferon related developmental regulator 2)
- IGFBP1 (insulin like growth factor binding protein 1)
- IGFBP2 (insulin like growth factor binding protein 2)
- IL16 (interleukin 16)
- IMPG1 (interphotoreceptor matrix proteoglycan 1)
- ITGB3 (integrin subunit beta 3)
- JADE2 (jade family PHD finger 2)
- LDHC (lactate dehydrogenase C)
- LPGAT1 (lysophosphatidylglycerol acyltransferase 1)
- MACF1 (microtubule actin crosslinking factor 1)
- NOL3 (nucleolar protein 3)
- NPBWR2 (neuropeptides B and W receptor 2)
- NR2F6 (nuclear receptor subfamily 2 group F member 6)
- NUP133 (nucleoporin 133)
- P4HTM (prolyl 4-hydroxylase, transmembrane)
- PDIA6 (protein disulfide isomerase family A member 6)
- PMP22 (peripheral myelin protein 22)
- PMPCA (peptidase, mitochondrial processing subunit alpha)
- PNLIPRP2 (pancreatic lipase related protein 2 (gene/pseudogene))
- PPP2R5D (protein phosphatase 2 regulatory subunit B'delta)
- PSMG1 (proteasome assembly chaperone 1)
- QTMAN (queuosine-tRNA mannosyltransferase)
- RARB (retinoic acid receptor beta)
- RXYLT1 (ribitol xylosyltransferase 1)
- ST3GAL6 (ST3 beta-galactoside alpha-2,3-sialyltransferase 6)
- TSPAN4 (tetraspanin 4)
- TXNL4B (thioredoxin like 4B)
- ZNF79 (zinc finger protein 79)
